# ritodrine-1280

Organism: Homo sapiens
Source: Harmonizome dataset CMAP Signatures of Differentially Expressed Genes for Small Molecules
Set type: small molecule perturbation
Association: gene-small molecule associations by differential expression of gene following small molecule perturbation
Measurement: gene expression by microarray

Increased expression (100):
ABHD3, ADAM10, AKAP13, AP1S1, ARIH2, ARL4C, ASAP1, ATP13A3, B4GALT4, BBS4, BRIP1, C6orf62, CALU, CCNE2, CD86, CDADC1, CDK2, CEP43, CHN2, CSRP2, CTAGE9, DDX3X, DOCK4, DSTYK, DTNA,
DUSP4, EEF1D, EIF4EBP2, EMILIN2, ERO1A, FAM131A, FAM13A, FAS, FCF1, FKBPL, FTH1, GNA13, GNG11, HCFC1R1, HERC4, IDS, IFI30, IL1B, IL1RAP, IL1RN, ISG20, ITGAV, ITM2B, KYNU, MAP3K2,
MEF2C, MID1, NCBP1, NCOA3, NEK2, NEK9, NFYA, NR4A1, NR4A2, NR4A3, NXT2, OASL, OGA, OPA3, PAPOLA, PCGF2, PDE3B, PDE4B, PFDN1, PIP5K1A, PLK4, PLSCR1, PRKAR1A, PRKD3, PRNP,
PSEN1, QKI, SAP30, SAT1, SCAMP1, SDC2, SEC23A, SGPL1, SLITRK5, SNAP23, STAG3L4, STRN3, STX6, THBS1, TMEM134, TNFRSF12A, TNFRSF21, TPR, TRIM23, TXNL4A, VCAN, VDAC3, WDR33, WDR59, ZNF45

Decreased expression (100):
- ACAD10 (acyl-CoA dehydrogenase family member 10)
- ADTRP (androgen dependent TFPI regulating protein)
- AGPAT3 (1-acylglycerol-3-phosphate O-acyltransferase 3)
- AIM2 (absent in melanoma 2)
- AP4M1 (adaptor related protein complex 4 subunit mu 1)
- APH1B (aph-1B gamma-secretase subunit)
- ARHGEF1 (Rho guanine nucleotide exchange factor 1)
- ARHGEF10L (Rho guanine nucleotide exchange factor 10 like)
- ARMC6 (armadillo repeat containing 6)
- ATP8B1 (ATPase phospholipid transporting 8B1)
- BATF (basic leucine zipper ATF-like transcription factor)
- BBC3 (BCL2 binding component 3)
- BRAF (B-Raf proto-oncogene, serine/threonine kinase)
- CAD (carbamoyl-phosphate synthetase 2, aspartate transcarbamylase, and dihydroorotase)
- CAPN15 (calpain 15)
- CCDC86 (coiled-coil domain containing 86)
- CD3D (CD3 delta subunit of T-cell receptor complex)
- CEP170B (centrosomal protein 170B)
- CHKB (choline kinase beta)
- CORO2A (coronin 2A)
- CORO7 (coronin 7)
- CPPED1 (calcineurin like phosphoesterase domain containing 1)
- DDX31 (DEAD-box helicase 31)
- DEAF1 (DEAF1 transcription factor)
- DFFB (DNA fragmentation factor subunit beta)
- DGLUCY (D-glutamate cyclase)
- DHRS9 (dehydrogenase/reductase 9)
- DNAJC17 (DnaJ heat shock protein family (Hsp40) member C17)
- EEF1A2 (eukaryotic translation elongation factor 1 alpha 2)
- FAM174C (family with sequence similarity 174 member C)
- FCHO1 (FCH and mu domain containing endocytic adaptor 1)
- FES (FES proto-oncogene, tyrosine kinase)
- FILIP1L (filamin A interacting protein 1 like)
- FOSL1 (FOS like 1, AP-1 transcription factor subunit)
- FURIN (furin, paired basic amino acid cleaving enzyme)
- GRWD1 (glutamate rich WD repeat containing 1)
- GTF2IRD1 (GTF2I repeat domain containing 1)
- HDAC9 (histone deacetylase 9)
- IFITM3 (interferon induced transmembrane protein 3)
- IPO4 (importin 4)
- IRF8 (interferon regulatory factor 8)
- KCTD7 (potassium channel tetramerization domain containing 7)
- L2HGDH (L-2-hydroxyglutarate dehydrogenase)
- MED24 (mediator complex subunit 24)
- MLC1 (modulator of VRAC current 1)
- MRNIP (MRN complex interacting protein)
- MRPS34 (mitochondrial ribosomal protein S34)
- MYL5 (myosin light chain 5)
- N4BP2L2-IT2 (N4BPL2 intronic transcript 2)
- NMB (neuromedin B)
- NPDC1 (neural proliferation, differentiation and control 1)
- NRGN (neurogranin)
- NSMF (NMDA receptor synaptonuclear signaling and neuronal migration factor)
- NUBP2 (NUBP iron-sulfur cluster assembly factor 2, cytosolic)
- PCOLCE2 (procollagen C-endopeptidase enhancer 2)
- PCYT2 (phosphate cytidylyltransferase 2, ethanolamine)
- PLCB3 (phospholipase C beta 3)
- PNPLA6 (patatin like domain 6, lysophospholipase)
- POLR3D (RNA polymerase III subunit D)
- PRKCSH (PRKCSH beta subunit of glucosidase II)
- PYCR1 (pyrroline-5-carboxylate reductase 1)
- RAD54L2 (RAD54 like 2)
- RHOBTB1 (Rho related BTB domain containing 1)
- RPL23AP32 (ribosomal protein L23a pseudogene 32)
- RSAD1 (radical S-adenosyl methionine domain containing 1)
- S1PR4 (sphingosine-1-phosphate receptor 4)
- SCML2 (Scm polycomb group protein like 2)
- SCRIB (scribble planar cell polarity protein)
- SEMA4A (semaphorin 4A)
- SHPK (sedoheptulokinase)
- SLC12A9 (solute carrier family 12 member 9)
- SLC17A9 (solute carrier family 17 member 9)
- SLC25A22 (solute carrier family 25 member 22)
- SLC29A2 (solute carrier family 29 member 2)
- SLC39A14 (solute carrier family 39 member 14)
- SLPI (secretory leukocyte peptidase inhibitor)
- STAG3L1 (STAG3 cohesin complex component like 1 (pseudogene))
- STAR (steroidogenic acute regulatory protein)
- TCTA (T cell leukemia translocation altered)
- TERT (telomerase reverse transcriptase)
- THEM6 (thioesterase superfamily member 6)
- THOP1 (thimet oligopeptidase 1)
- TINF2 (TERF1 interacting nuclear factor 2)
- TMEM120B (transmembrane protein 120B)
- TNNT1 (troponin T1, slow skeletal type)
- TPRA1 (transmembrane protein adipocyte associated 1)
- TRMT2A (tRNA methyltransferase 2A)
- TRPC4AP (transient receptor potential cation channel subfamily C member 4 associated protein)
- TSPOAP1 (TSPO associated protein 1)
- TUBA3C (tubulin alpha 3c)
- ULK1 (unc-51 like autophagy activating kinase 1)
- UPB1 (beta-ureidopropionase 1)
- USB1 (U6 snRNA biogenesis phosphodiesterase 1)
- VSIG4 (V-set and immunoglobulin domain containing 4)
- WT1-AS (WT1 antisense RNA)
- XPC (XPC complex subunit, DNA damage recognition and repair factor)
- ZBTB44 (zinc finger and BTB domain containing 44)
- ZFTA (zinc finger translocation associated)
- ZNF248 (zinc finger protein 248)
- ZNF701 (zinc finger protein 701)
